# CPC005 PC3 24H-trequinsin hydrochloride-10.0

Organism: Homo sapiens
Source: Enrichr library LINCS L1000 Chem Pert
Set type: genes differentially expressed after treatment with a drug or compound
Resource: https://clue.io/

Up-regulated or higher (13):
- AK2 (adenylate kinase 2)
- APOOL (apolipoprotein O like)
- ASMT (acetylserotonin O-methyltransferase)
- BAHD1 (bromo adjacent homology domain containing 1)
- BLK (BLK proto-oncogene, Src family tyrosine kinase)
- CASP10 (caspase 10)
- CDC14B (cell division cycle 14B)
- EFCAB11 (EF-hand calcium binding domain 11)
- EPAS1 (endothelial PAS domain protein 1)
- FRMPD1 (FERM and PDZ domain containing 1)
- NPBWR2 (neuropeptides B and W receptor 2)
- PMP22 (peripheral myelin protein 22)
- ST3GAL6 (ST3 beta-galactoside alpha-2,3-sialyltransferase 6)

Down-regulated or lower (13):
- ABCD3 (ATP binding cassette subfamily D member 3)
- ANGPT2 (angiopoietin 2)
- ATP2B2 (ATPase plasma membrane Ca2+ transporting 2)
- BABAM2 (BRISC and BRCA1 A complex member 2)
- CDK17 (cyclin dependent kinase 17)
- DNMT1 (DNA methyltransferase 1)
- NPHP4 (nephrocystin 4)
- SFRP1 (secreted frizzled related protein 1)
- SLC5A6 (solute carrier family 5 member 6)
- SMYD3 (SET and MYND domain containing 3)
- TGFB2 (transforming growth factor beta 2)
- TIMM9 (translocase of inner mitochondrial membrane 9)
- ZNF512B (zinc finger protein 512B)
